# LJP006 MDAMB231 24H-QL-X-138-3.33

Organism: Homo sapiens
Source: Enrichr library LINCS L1000 Chem Pert
Set type: genes differentially expressed after treatment with a drug or compound
Resource: https://clue.io/

Up-regulated or higher (25):
ZNF217, TM4SF1, DMAC2L, TSPAN31, ETV1, MAP1B, RALGDS, AHNAK2, CLDN10, ETFB, TNFRSF10B, BCL6, CCND1, SQSTM1, NAV2, SMAD3, LAMC2, EFNB2, SLC5A3, NAMPT, PLPP3, MAP4K4, CD55, PLIN2, GPRC5B

Down-regulated or lower (29):
- AK4 (adenylate kinase 4)
- ANXA3 (annexin A3)
- ASNS (asparagine synthetase (glutamine-hydrolyzing))
- CCNE2 (cyclin E2)
- CDC25A (cell division cycle 25A)
- DDIT4 (DNA damage inducible transcript 4)
- DPT (dermatopontin)
- EIF5A (eukaryotic translation initiation factor 5A)
- GINS2 (GINS complex subunit 2)
- GPC4 (glypican 4)
- IGFBP2 (insulin like growth factor binding protein 2)
- IGFBP3 (insulin like growth factor binding protein 3)
- LDHB (lactate dehydrogenase B)
- MCUB (mitochondrial calcium uniporter dominant negative subunit beta)
- NPR3 (natriuretic peptide receptor 3)
- PHACTR2 (phosphatase and actin regulator 2)
- PLAGL1 (PLAG1 like zinc finger 1)
- PLOD2 (procollagen-lysine,2-oxoglutarate 5-dioxygenase 2)
- PRKCH (protein kinase C eta)
- PSPH (phosphoserine phosphatase)
- RANBP1 (RAN binding protein 1)
- RRM2 (ribonucleotide reductase regulatory subunit M2)
- SCGB2A2 (secretoglobin family 2A member 2)
- SFRP1 (secreted frizzled related protein 1)
- SPP1 (secreted phosphoprotein 1)
- TCEAL9 (transcription elongation factor A like 9)
- TFF3 (trefoil factor 3)
- THBS1 (thrombospondin 1)
- TUBG1 (tubulin gamma 1)
